Organism: Homo sapiens
Source: Harmonizome dataset Carcinogenome Chemical Perturbation Carcinogenicity Signatures
Set type: small molecule perturbation
Association: gene-small molecule perturbation associations by differential expression of gene following small molecule perturbation
Measurement: gene expression by L1000 assay

Increased expression (192):
HMOX1, ABHD4, TXNRD1, CBR1, CNPY3, IKBKE, STX1A, SFTPB, FOSL1, CXCL2, ALAS1, H2BC12, SQSTM1, TIMP2, GNAI1, MLLT11, SLC35F2, MAPKAPK5, MVP, PPARG, KLHL21, BLCAP, CLPX, SQOR, INPP1,
AMDHD2, TMEM50A, STIMATE, RBKS, ABCB6, ZFP36, UBQLN2, BIRC2, LCN2, TIPARP, PIK3R4, MYH7B, NGF, TWF2, PRELID3A, ILKAP, NOTCH1, ACOT9, PSMD2, TEX10, CTNNAL1, NR1H2, BLMH, RALB, RELB,
BAG2, GPER1, OTOR, GLRX, GABRR2, ANXA7, DHRS7, PRKCD, MAMLD1, HOXA10, CTSZ, FAM193A, MAST2, PRR16, MRPS10, TNNC1, CEMIP2, KEAP1, INTS3, LRP10, ADARB2, SLC35F6, MCOLN1, TAGLN3, INPP4B,
YTHDF1, CYP7B1, FASTKD5, VPS50, MAPKAPK2, NPC1, TOMM34, SEMA6D, HLA-DRA, CRYZ, IL11, SNX19, RRP12, SNAP25, MAP7, ABHD6, PHAF1, BYSL, EGR1, SMCP, ACVR1, GCM1, DCAF1, GRB10, PCBP3,
MAP1S, UGDH, IQSEC3, CST8, LAMB3, TPD52L2, IL13RA2, ARID5B, KIF13A, INSL6, CTTN, TRIB1, LPAR4, GLIPR1, HIVEP3, GTF2E2, RPP40, IFNB1, ZIC1, ZNF385D, ADO, BPNT2, OLAH, CAB39, FGF20,
MTMR2, LPIN1, PLSCR2, GPC1, OR2C1, TRPV4, MTHFD2L, ELL2, YAF2, SMR3A, SFRP5, VPS28, GOLT1A, GAGE1, GPN1, CRYBA1, SLC13A4, ASB8, AXIN1, CCT8L2, TIAM1, TDRD1, IFNA13, ABL1, EN1,
CASC3, RAB21, SPATA31A3, MNAT1, ANGPT1, POMT1, PTPRM, CDHR2, GPATCH8, NOP14, SOCS4, CHMP1B, LUZP2, MOG, SCN10A, NENF, CH25H, FXYD7, COLGALT2, HABP4, LONRF3, IGHMBP2, MYC, HPRT1, PRDX1,
MATN1, CORO1A, LRRC41, TMC7, PSMD9, JUN, BPHL, MEP1B, RAPGEF6, BUD23, SLC24A4, DUSP3, OR1E1, SIK3, NQO2, SPIB, COQ8B

Decreased expression (110):
- PCNA (proliferating cell nuclear antigen)
- LDHD (lactate dehydrogenase D)
- KDM3A (lysine demethylase 3A)
- VAT1 (vesicle amine transport 1)
- C2CD5 (C2 calcium dependent domain containing 5)
- ISOC1 (isochorismatase domain containing 1)
- TOP2A (DNA topoisomerase II alpha)
- CDK1 (cyclin dependent kinase 1)
- CDC20 (cell division cycle 20)
- PLEKHJ1 (pleckstrin homology domain containing J1)
- MYBL2 (MYB proto-oncogene like 2)
- TLE1 (TLE family member 1, transcriptional corepressor)
- UBE2C (ubiquitin conjugating enzyme E2 C)
- CDKN1B (cyclin dependent kinase inhibitor 1B)
- MELK (maternal embryonic leucine zipper kinase)
- CCNA2 (cyclin A2)
- TSPAN4 (tetraspanin 4)
- RFC2 (replication factor C subunit 2)
- PSRC1 (proline and serine rich coiled-coil 1)
- THAP11 (THAP domain containing 11)
- TMEM97 (transmembrane protein 97)
- HMGCR (3-hydroxy-3-methylglutaryl-CoA reductase)
- IDH1 (isocitrate dehydrogenase (NADP(+)) 1)
- HSPB1 (heat shock protein family B (small) member 1)
- HADH (hydroxyacyl-CoA dehydrogenase)
- PYCR1 (pyrroline-5-carboxylate reductase 1)
- PGM1 (phosphoglucomutase 1)
- HSD17B11 (hydroxysteroid 17-beta dehydrogenase 11)
- BUB1B (BUB1 mitotic checkpoint serine/threonine kinase B)
- RPS4Y1 (ribosomal protein S4 Y-linked 1)
- CHMP4B (charged multivesicular body protein 4B)
- PPP2R3C (protein phosphatase 2 regulatory subunit B''gamma)
- NFKBIA (NFKB inhibitor alpha)
- SUV39H1 (SUV39H1 histone lysine methyltransferase)
- AURKB (aurora kinase B)
- HMG20B (high mobility group 20B)
- PECR (peroxisomal trans-2-enoyl-CoA reductase)
- NT5DC2 (5'-nucleotidase domain containing 2)
- DNAJA3 (DnaJ heat shock protein family (Hsp40) member A3)
- HMGCS1 (3-hydroxy-3-methylglutaryl-CoA synthase 1)
- TRIB3 (tribbles pseudokinase 3)
- CCNB1 (cyclin B1)
- B4GAT1 (beta-1,4-glucuronyltransferase 1)
- COG2 (component of oligomeric golgi complex 2)
- PCBD1 (pterin-4 alpha-carbinolamine dehydratase 1)
- PDZD2 (PDZ domain containing 2)
- S100A4 (S100 calcium binding protein A4)
- DDB2 (damage specific DNA binding protein 2)
- PLK1 (polo like kinase 1)
- LSM6 (LSM6 homolog, U6 small nuclear RNA and mRNA degradation associated)
- PTPRK (protein tyrosine phosphatase receptor type K)
- TM9SF3 (transmembrane 9 superfamily member 3)
- TERT (telomerase reverse transcriptase)
- ECH1 (enoyl-CoA hydratase 1)
- ENO2 (enolase 2)
- VAV3 (vav guanine nucleotide exchange factor 3)
- AKR7A2 (aldo-keto reductase family 7 member A2)
- TOPBP1 (DNA topoisomerase II binding protein 1)
- ASCC3 (activating signal cointegrator 1 complex subunit 3)
- ST6GALNAC2 (ST6 N-acetylgalactosaminide alpha-2,6-sialyltransferase 2)
- VRK1 (VRK serine/threonine kinase 1)
- FANCG (FA complementation group G)
- CDT1 (chromatin licensing and DNA replication factor 1)
- RRM1 (ribonucleotide reductase catalytic subunit M1)
- SOAT2 (sterol O-acyltransferase 2)
- NIPSNAP1 (nipsnap homolog 1)
- HMGB2 (high mobility group box 2)
- FGFR4 (fibroblast growth factor receptor 4)
- HMGA2 (high mobility group AT-hook 2)
- POLE2 (DNA polymerase epsilon 2, accessory subunit)
- NCAPD2 (non-SMC condensin I complex subunit D2)
- PKIG (cAMP-dependent protein kinase inhibitor gamma)
- EDN1 (endothelin 1)
- MTHFD1 (methylenetetrahydrofolate dehydrogenase, cyclohydrolase and formyltetrahydrofolate synthetase 1)
- TSEN2 (tRNA splicing endonuclease subunit 2)
- FBXO5 (F-box protein 5)
- EPB41L2 (erythrocyte membrane protein band 4.1 like 2)
- CRELD2 (CRELD disulfide isomerase 2)
- TEDC2 (tubulin epsilon and delta complex 2)
- MAD2L1 (mitotic arrest deficient 2 like 1)
- NDC80 (NDC80 kinetochore complex component)
- KLHDC2 (kelch domain containing 2)
- MCM6 (minichromosome maintenance complex component 6)
- DDIT4 (DNA damage inducible transcript 4)
- SLC5A6 (solute carrier family 5 member 6)
- H2AZ1 (H2A.Z variant histone 1)
- CCDC92 (coiled-coil domain containing 92)
- DUSP6 (dual specificity phosphatase 6)
- ADISSP (adipose secreted signaling protein)
- CELSR2 (cadherin EGF LAG seven-pass G-type receptor 2)
- RNF167 (ring finger protein 167)
- SLC25A1 (solute carrier family 25 member 1)
- SH3D19 (SH3 domain containing 19)
- PALM (paralemmin)
- YKT6 (YKT6 vesicular SNARE protein)
- TLCD3A (TLC domain containing 3A)
- ERBB2 (erb-b2 receptor tyrosine kinase 2)
- PUM2 (pumilio RNA binding family member 2)
- S100A1 (S100 calcium binding protein A1)
- ZWINT (ZW10 interacting kinetochore protein)
- RASSF7 (Ras association domain family member 7)
- RRM2 (ribonucleotide reductase regulatory subunit M2)
- CEBPA (CCAAT enhancer binding protein alpha)
- PRC1 (protein regulator of cytokinesis 1)
- TMEM106C (transmembrane protein 106C)
- NEMF (nuclear export mediator factor)
- TRIM22 (tripartite motif containing 22)
- POLR1A (RNA polymerase I subunit A)
- DLGAP5 (DLG associated protein 5)
- CCDC85B (coiled-coil domain containing 85B)

Set: CRCGN014_HEPG2_24H:B06
n-(9-oxo-9h-fluoren-2-yl)acetamide 20.23 um perturbation at 24 h in HEPG2 (Carcinogenome)
